Set: CPC006 A375 24H-(-)-gallocatechin gallate-88.8
Species: Homo sapiens
Database: Enrichr library LINCS L1000 Chem Pert
Set type: genes differentially expressed after treatment with a drug or compound
Resource: https://clue.io/

Up-regulated or higher (65):
- AASS (aminoadipate-semialdehyde synthase)
- ABR (ABR activator of RhoGEF and GTPase)
- ADCY2 (adenylate cyclase 2)
- AFF1 (ALF transcription elongation factor 1)
- AKR1B1 (aldo-keto reductase family 1 member B)
- AKT1 (AKT serine/threonine kinase 1)
- ALG12 (ALG12 alpha-1,6-mannosyltransferase)
- APOE (apolipoprotein E)
- ASB4 (ankyrin repeat and SOCS box containing 4)
- ASIC2 (acid sensing ion channel subunit 2)
- ASRGL1 (asparaginase and isoaspartyl peptidase 1)
- ATP5PO (ATP synthase peripheral stalk subunit OSCP)
- BAIAP2 (BAR/IMD domain containing adaptor protein 2)
- BBLN (bublin coiled coil protein)
- BRCA1 (BRCA1 DNA repair associated)
- CBLL1 (Cbl proto-oncogene like 1)
- CCL25 (C-C motif chemokine ligand 25)
- CCND1 (cyclin D1)
- CD3E (CD3 epsilon subunit of T-cell receptor complex)
- CDC40 (cell division cycle 40)
- CDH3 (cadherin 3)
- CDKN2D (cyclin dependent kinase inhibitor 2D)
- CEP76 (centrosomal protein 76)
- CPD (carboxypeptidase D)
- DKK3 (dickkopf Wnt signaling pathway inhibitor 3)
- DTNA (dystrobrevin alpha)
- DYNLT3 (dynein light chain Tctex-type 3)
- EI24 (EI24 autophagy associated transmembrane protein)
- ENDOU (endonuclease, poly(U) specific)
- FBXO9 (F-box protein 9)
- GNL3L (G protein nucleolar 3 like)
- GTF2H2B (general transcription factor IIH subunit 2B (pseudogene))
- H2BC8 (H2B clustered histone 8)
- HIC2 (HIC ZBTB transcriptional repressor 2)
- HNRNPAB (heterogeneous nuclear ribonucleoprotein A/B)
- HSD17B11 (hydroxysteroid 17-beta dehydrogenase 11)
- INPP5D (inositol polyphosphate-5-phosphatase D)
- ITCH (itchy E3 ubiquitin protein ligase)
- JPT2 (Jupiter microtubule associated homolog 2)
- MAGOHB (mago homolog B, exon junction complex subunit)
- MARK1 (microtubule affinity regulating kinase 1)
- MTMR2 (myotubularin related protein 2)
- MVB12B (multivesicular body subunit 12B)
- NOSIP (nitric oxide synthase interacting protein)
- NPEPL1 (aminopeptidase like 1)
- NR0B1 (nuclear receptor subfamily 0 group B member 1)
- NR0B2 (nuclear receptor subfamily 0 group B member 2)
- PATJ (PATJ crumbs cell polarity complex component)
- PAX4 (paired box 4)
- PDGFRL (platelet derived growth factor receptor like)
- PKLR (pyruvate kinase L/R)
- PLCE1 (phospholipase C epsilon 1)
- PRKAG2 (protein kinase AMP-activated non-catalytic subunit gamma 2)
- RBPJ (recombination signal binding protein for immunoglobulin kappa J region)
- REEP4 (receptor accessory protein 4)
- RPA1 (replication protein A1)
- RREB1 (ras responsive element binding protein 1)
- RTN3 (reticulon 3)
- SMC1A (structural maintenance of chromosomes 1A)
- SYDE1 (synapse defective Rho GTPase activating protein 1)
- TALDO1 (transaldolase 1)
- TANC2 (tetratricopeptide repeat, ankyrin repeat and coiled-coil containing 2)
- UBQLN2 (ubiquilin 2)
- URI1 (URI1 prefoldin like chaperone)
- WASHC3 (WASH complex subunit 3)

Down-regulated or lower (25):
DHRS2, DYNC2LI1, HROB, ZNF91, ABCA2, COL10A1, CDH4, ZNF862, FLJ11292, CCNC, STAT5B, ZNF821, GSK3A, PRUNE1, CYP1A1, CEACAM5, RPN1, PIGB, ATP6V0A2, ATP8B4, CHML, CAPNS1, CASKIN2, ARL4C, CIB2
